Organism: Homo sapiens
Source: Enrichr library LINCS L1000 Chem Pert
Set type: genes differentially expressed after treatment with a drug or compound
Resource: https://clue.io/

Up-regulated or higher (104):
FOS, CXCL5, GNPDA1, NNMT, NUPR1, NEFL, HSPA6, PCK2, ATF3, H2BC12, GADD45B, GCH1, PTP4A1, CRISPLD2, TDO2, SQSTM1, IFRD1, PRUNE2, MICAL2, IER2, CEBPB, ATF4, HTATIP2, MSMO1, TLK2,
H1-2, CITED2, FCGR1BP, INSIG1, INHBE, DUSP1, PROM1, SLC11A2, HMGCS1, LOC100505650, PYCR1, ISG20, JUN, HACD1, BTG2, CTH, FTH1, DDIT3, LARP6, ZFP36, PLEKHM1, CEBPG, CHI3L1, TSC22D3, IER5,
KLF4, STC2, MMP3, GDF15, PPP1R15A, MAP1LC3B, HSPA1A, NEU1, P2RX4, FOLR1, DYRK3, CRYAB, CPE, EGR1, DUSP2, ARC, DHRS2, GPNMB, DHRS7, CDKN1A, TFPI2, SPP1, ARHGEF2, H2BC5, FOSB,
TRIB3, CTSB, DUSP3, KLF6, H2BC12L, ADM, GADD45A, DENND1B, CHAC1, NEFM, DNAJB2, RABGAP1L, PMAIP1, ABHD4, NIBAN1, DUSP8, ASNS, ASS1, NFIL3, NR4A1, ODC1, HSPA2, NPC1, HMOX1, H2AC6,
SLC3A2, HSPBAP1, CRABP2, CHEK2

Down-regulated or lower (136):
- PBX1 (PBX homeobox 1)
- CCND1 (cyclin D1)
- IGF1R (insulin like growth factor 1 receptor)
- RBM3 (RNA binding motif protein 3)
- OLFM4 (olfactomedin 4)
- S100A7 (S100 calcium binding protein A7)
- S100A8 (S100 calcium binding protein A8)
- CCNA2 (cyclin A2)
- SPARC (secreted protein acidic and cysteine rich)
- NR2F1 (nuclear receptor subfamily 2 group F member 1)
- CCNE2 (cyclin E2)
- TMEM100 (transmembrane protein 100)
- IGFBP7 (insulin like growth factor binding protein 7)
- NES (nestin)
- ALDH1A3 (aldehyde dehydrogenase 1 family member A3)
- LGALS3BP (galectin 3 binding protein)
- HS3ST1 (heparan sulfate-glucosamine 3-sulfotransferase 1)
- ITGA6 (integrin subunit alpha 6)
- SERPINA3 (serpin family A member 3)
- CRIP2 (cysteine rich protein 2)
- CEACAM6 (CEA cell adhesion molecule 6)
- TACSTD2 (tumor associated calcium signal transducer 2)
- MAGEA3 (MAGE family member A3)
- EDNRB (endothelin receptor type B)
- SERPINE2 (serpin family E member 2)
- B3GNT1
- PRKAR2B (protein kinase cAMP-dependent type II regulatory subunit beta)
- MAF (MAF bZIP transcription factor)
- FABP7 (fatty acid binding protein 7)
- CIRBP (cold inducible RNA binding protein)
- MARCKS (myristoylated alanine rich protein kinase C substrate)
- WNT5A (Wnt family member 5A)
- ACP6 (acid phosphatase 6, lysophosphatidic)
- IGFBP2 (insulin like growth factor binding protein 2)
- PLAT (plasminogen activator, tissue type)
- ETV1 (ETS variant transcription factor 1)
- ERBB3 (erb-b2 receptor tyrosine kinase 3)
- HLA-DPA1 (major histocompatibility complex, class II, DP alpha 1)
- MOK (MOK protein kinase)
- AKR1C3 (aldo-keto reductase family 1 member C3)
- KCTD12 (potassium channel tetramerization domain containing 12)
- TNC (tenascin C)
- DKK3 (dickkopf Wnt signaling pathway inhibitor 3)
- RGS5 (regulator of G protein signaling 5)
- PDGFRA (platelet derived growth factor receptor alpha)
- IGFBP3 (insulin like growth factor binding protein 3)
- ASPH (aspartate beta-hydroxylase)
- TM4SF1 (transmembrane 4 L six family member 1)
- PRKCD (protein kinase C delta)
- LYZ (lysozyme)
- LRIG1 (leucine rich repeats and immunoglobulin like domains 1)
- A2M (alpha-2-macroglobulin)
- KRT7 (keratin 7)
- CD74 (CD74 molecule)
- SPARCL1 (SPARC like 1)
- ADGRF5 (adhesion G protein-coupled receptor F5)
- LAMA4 (laminin subunit alpha 4)
- BCHE (butyrylcholinesterase)
- SOX11 (SRY-box transcription factor 11)
- CNN3 (calponin 3)
- MGP (matrix Gla protein)
- TOX3 (TOX high mobility group box family member 3)
- CSGALNACT1 (chondroitin sulfate N-acetylgalactosaminyltransferase 1)
- HLA-DRA (major histocompatibility complex, class II, DR alpha)
- SERPINB3 (serpin family B member 3)
- REG3A (regenerating family member 3 alpha)
- AKAP12 (A-kinase anchoring protein 12)
- FGFR3 (fibroblast growth factor receptor 3)
- KRT13 (keratin 13)
- CEMIP2 (cell migration inducing hyaluronidase 2)
- HEY1 (hes related family bHLH transcription factor with YRPW motif 1)
- HNMT (histamine N-methyltransferase)
- LTBP1 (latent transforming growth factor beta binding protein 1)
- ST3GAL5 (ST3 beta-galactoside alpha-2,3-sialyltransferase 5)
- CD9 (CD9 molecule)
- LAMB1 (laminin subunit beta 1)
- EPHA3 (EPH receptor A3)
- TIMP3 (TIMP metallopeptidase inhibitor 3)
- SCGB1A1 (secretoglobin family 1A member 1)
- SRI (sorcin)
- MSMB (microseminoprotein beta)
- FLRT2 (fibronectin leucine rich transmembrane protein 2)
- EFEMP1 (EGF-like fibulin extracellular matrix protein 1)
- HMG20B (high mobility group 20B)
- RRM2 (ribonucleotide reductase regulatory subunit M2)
- TNFRSF21 (TNF receptor superfamily member 21)
- SMAD3 (SMAD family member 3)
- MAGEA6 (MAGE family member A6)
- PRSS23 (serine protease 23)
- TLE1 (TLE family member 1, transcriptional corepressor)
- SELENOP (selenoprotein P)
- ARHGDIB (Rho GDP dissociation inhibitor beta)
- RIN2 (Ras and Rab interactor 2)
- TIAM1 (TIAM Rac1 associated GEF 1)
- CD24 (CD24 molecule)
- CDH11 (cadherin 11)
- S100A9 (S100 calcium binding protein A9)
- PXDN (peroxidasin)
- TNS3 (tensin 3)
- NDN (necdin, MAGE family member)
- TGFBI (transforming growth factor beta induced)
- FXYD3 (FXYD domain containing ion transport regulator 3)
- IER3 (immediate early response 3)
- NR2F2 (nuclear receptor subfamily 2 group F member 2)
- ABCA1 (ATP binding cassette subfamily A member 1)
- NPM1 (nucleophosmin 1)
- PTPRZ1 (protein tyrosine phosphatase receptor type Z1)
- CSTA (cystatin A)
- HLA-DRB1 (major histocompatibility complex, class II, DR beta 1)
- THBS1 (thrombospondin 1)
- TGFBR2 (transforming growth factor beta receptor 2)
- DMAC2L (distal membrane arm assembly component 2 like)
- NEDD9 (neural precursor cell expressed, developmentally down-regulated 9)
- FOXF1 (forkhead box F1)
- PDZRN3 (PDZ domain containing ring finger 3)
- SFRP1 (secreted frizzled related protein 1)
- MCAM (melanoma cell adhesion molecule)
- CTSH (cathepsin H)
- JAG1 (jagged canonical Notch ligand 1)
- DHRS3 (dehydrogenase/reductase 3)
- IGFBP5 (insulin like growth factor binding protein 5)
- F3 (coagulation factor III, tissue factor)
- F2R (coagulation factor II thrombin receptor)
- NUSAP1 (nucleolar and spindle associated protein 1)
- ENC1 (ectodermal-neural cortex 1)
- TRIB2 (tribbles pseudokinase 2)
- DKK1 (dickkopf Wnt signaling pathway inhibitor 1)
- CAV2 (caveolin 2)
- SYNM (synemin)
- SDC2 (syndecan 2)
- LIMCH1 (LIM and calponin homology domains 1)
- AMIGO2 (adhesion molecule with Ig like domain 2)
- DDR1 (discoidin domain receptor tyrosine kinase 1)
- FPGS (folylpolyglutamate synthase)
- WWTR1 (WW domain containing transcription regulator 1)
- TLR4 (toll like receptor 4)

Set: LJP006 A375 24H-afatinib-10
